# Fedratinib (hydrochloride hydrate)_HOP62

Organism: Homo sapiens
Source: Harmonizome dataset Tahoe Therapeutics Tahoe 100M Perturbation Atlas
Set type: drug perturbation
Association: gene-drug perturbation associations by differential expression of gene following drug perturbation
Measurement: gene expression by RNA-seq

Fedratinib (hydrochloride hydrate) perturbation in HOP62 cell line (Tahoe Therapeutics)

Increased expression (100):
- SERPINE1 (serpin family E member 1)
- PABPC1 (poly(A) binding protein cytoplasmic 1)
- FN1 (fibronectin 1)
- P4HA1 (prolyl 4-hydroxylase subunit alpha 1)
- ACTG1 (actin gamma 1)
- P4HB (prolyl 4-hydroxylase subunit beta)
- PDE10A (phosphodiesterase 10A)
- VIM (vimentin)
- RNMT (RNA guanine-7 methyltransferase)
- COL7A1 (collagen type VII alpha 1 chain)
- SCD (stearoyl-CoA desaturase)
- OGA (O-GlcNAcase)
- FNIP1 (folliculin interacting protein 1)
- CXCL8 (C-X-C motif chemokine ligand 8)
- GRB10 (growth factor receptor bound protein 10)
- COL5A1 (collagen type V alpha 1 chain)
- NGLY1 (N-glycanase 1)
- STC1 (stanniocalcin 1)
- JARID2 (jumonji and AT-rich interaction domain containing 2)
- HERC4 (HECT and RLD domain containing E3 ubiquitin protein ligase 4)
- SIPA1L3 (signal induced proliferation associated 1 like 3)
- KCNMA1 (potassium calcium-activated channel subfamily M alpha 1)
- PCBP3 (poly(rC) binding protein 3)
- FAM13A (family with sequence similarity 13 member A)
- GBE1 (1,4-alpha-glucan branching enzyme 1)
- HSP90AB1 (heat shock protein 90 alpha family class B member 1)
- IGF1R (insulin like growth factor 1 receptor)
- ARRDC3 (arrestin domain containing 3)
- SLC2A3 (solute carrier family 2 member 3)
- APBB2 (amyloid beta precursor protein binding family B member 2)
- LOC112694756 (uncharaterized LOC112694756)
- ZCCHC7 (zinc finger CCHC-type containing 7)
- RBPJ (recombination signal binding protein for immunoglobulin kappa J region)
- COPA (coat protein complex I subunit alpha)
- RUNX1 (RUNX family transcription factor 1)
- HELZ (helicase with zinc finger)
- RERE (arginine-glutamic acid dipeptide repeats)
- CD109 (CD109 molecule)
- SDC4 (syndecan 4)
- SLC6A6 (solute carrier family 6 member 6)
- SREBF2 (sterol regulatory element binding transcription factor 2)
- INSIG1 (insulin induced gene 1)
- BIRC6 (baculoviral IAP repeat containing 6)
- MCL1 (MCL1 apoptosis regulator, BCL2 family member)
- CANX (calnexin)
- MAML3 (mastermind like transcriptional coactivator 3)
- LRRFIP1 (LRR binding FLII interacting protein 1)
- PCBP2 (poly(rC) binding protein 2)
- RB1CC1 (RB1 inducible coiled-coil 1)
- TTC3 (tetratricopeptide repeat domain 3)
- SFTPA2 (surfactant protein A2)
- AKT3 (AKT serine/threonine kinase 3)
- INHBA (inhibin subunit beta A)
- SEC31A (SEC31 homolog A, COPII component)
- WDR45B (WD repeat domain 45B)
- RASA3 (RAS p21 protein activator 3)
- BACE2 (beta-secretase 2)
- UBA6 (ubiquitin like modifier activating enzyme 6)
- EEF2 (eukaryotic translation elongation factor 2)
- KDM2A (lysine demethylase 2A)
- HDLBP (high density lipoprotein binding protein)
- IL11 (interleukin 11)
- AGAP1 (ArfGAP with GTPase domain, ankyrin repeat and PH domain 1)
- COL6A2 (collagen type VI alpha 2 chain)
- PHLDA1 (pleckstrin homology like domain family A member 1)
- PJA2 (praja ring finger ubiquitin ligase 2)
- HNRNPA1 (heterogeneous nuclear ribonucleoprotein A1)
- GOLGA2 (golgin A2)
- KDM4C (lysine demethylase 4C)
- ITCH (itchy E3 ubiquitin protein ligase)
- BCAT1 (branched chain amino acid transaminase 1)
- GOLGA4 (golgin A4)
- HSP90B1 (heat shock protein 90 beta family member 1)
- TNS1 (tensin 1)
- SETD5 (SET domain containing 5)
- NPEPPS (aminopeptidase puromycin sensitive)
- USP34 (ubiquitin specific peptidase 34)
- EXT1 (exostosin glycosyltransferase 1)
- ZKSCAN1 (zinc finger with KRAB and SCAN domains 1)
- KMT2C (lysine methyltransferase 2C)
- ZNF638 (zinc finger protein 638)
- JUN (Jun proto-oncogene, AP-1 transcription factor subunit)
- ENO2 (enolase 2)
- ITGA3 (integrin subunit alpha 3)
- IQGAP1 (IQ motif containing GTPase activating protein 1)
- PAG1 (phosphoprotein membrane anchor with glycosphingolipid microdomains 1)
- FNBP4 (formin binding protein 4)
- P4HA2 (prolyl 4-hydroxylase subunit alpha 2)
- TMEM165 (transmembrane protein 165)
- ADM (adrenomedullin)
- DSCAM (DS cell adhesion molecule)
- AFDN (afadin, adherens junction formation factor)
- PIK3C2A (phosphatidylinositol-4-phosphate 3-kinase catalytic subunit type 2 alpha)
- RARS1 (arginyl-tRNA synthetase 1)
- HSPG2 (heparan sulfate proteoglycan 2)
- IGFBP3 (insulin like growth factor binding protein 3)
- PDXDC1 (pyridoxal dependent decarboxylase domain containing 1)
- MRPS6 (mitochondrial ribosomal protein S6)
- PPARD (peroxisome proliferator activated receptor delta)
- HPCAL1 (hippocalcin like 1)

Decreased expression (100):
- CD44 (CD44 molecule (IN blood group))
- GAPDH (glyceraldehyde-3-phosphate dehydrogenase)
- HSP90AA1 (heat shock protein 90 alpha family class A member 1)
- DCBLD2 (discoidin, CUB and LCCL domain containing 2)
- PTMA (prothymosin alpha)
- MT2A (metallothionein 2A)
- ERRFI1 (ERBB receptor feedback inhibitor 1)
- RFX8 (regulatory factor X8)
- TMSB10 (thymosin beta 10)
- NALF1 (NALCN channel auxiliary factor 1)
- CCND1 (cyclin D1)
- TOP2A (DNA topoisomerase II alpha)
- CENPF (centromere protein F)
- GLIS3 (GLIS family zinc finger 3)
- CALM1 (calmodulin 1)
- UACA (uveal autoantigen with coiled-coil domains and ankyrin repeats)
- NUCKS1 (nuclear casein kinase and cyclin dependent kinase substrate 1)
- ELL2 (elongation factor for RNA polymerase II 2)
- HMGA2 (high mobility group AT-hook 2)
- CDCP1 (CUB domain containing protein 1)
- RRBP1 (ribosome binding protein 1)
- PLAUR (plasminogen activator, urokinase receptor)
- HNRNPA2B1 (heterogeneous nuclear ribonucleoprotein A2/B1)
- MAP1B (microtubule associated protein 1B)
- TENM2 (teneurin transmembrane protein 2)
- DST (dystonin)
- CALM2 (calmodulin 2)
- SLC20A1 (solute carrier family 20 member 1)
- ASPM (assembly factor for spindle microtubules)
- ITGA2 (integrin subunit alpha 2)
- ITGB1 (integrin subunit beta 1)
- RPS2 (ribosomal protein S2)
- NECTIN2 (nectin cell adhesion molecule 2)
- MAP4K4 (mitogen-activated protein kinase kinase kinase kinase 4)
- IER3 (immediate early response 3)
- YWHAZ (tyrosine 3-monooxygenase/tryptophan 5-monooxygenase activation protein zeta)
- TPX2 (TPX2 microtubule nucleation factor)
- NAMPT (nicotinamide phosphoribosyltransferase)
- HSPA8 (heat shock protein family A (Hsp70) member 8)
- PRKDC (protein kinase, DNA-activated, catalytic subunit)
- RTN4 (reticulon 4)
- TPT1 (tumor protein, translationally-controlled 1)
- MKI67 (marker of proliferation Ki-67)
- CAVIN1 (caveolae associated protein 1)
- PKM (pyruvate kinase M1/2)
- RPL12 (ribosomal protein L12)
- CLIC4 (CLIC family member 4)
- FTL (ferritin light chain)
- TGFBR2 (transforming growth factor beta receptor 2)
- RPS24 (ribosomal protein S24)
- RPS6 (ribosomal protein S6)
- DIAPH2 (diaphanous related formin 2)
- RRM2 (ribonucleotide reductase regulatory subunit M2)
- KPNA4 (karyopherin subunit alpha 4)
- TUBB6 (tubulin beta 6 class V)
- RAD51B (RAD51 paralog B)
- RPLP1 (ribosomal protein lateral stalk subunit P1)
- S100A10 (S100 calcium binding protein A10)
- SMAD3 (SMAD family member 3)
- XPO1 (exportin 1)
- TPI1 (triosephosphate isomerase 1)
- H1-4 (H1.4 linker histone, cluster member)
- MYL12B (myosin light chain 12B)
- TNIP1 (TNFAIP3 interacting protein 1)
- KIF5B (kinesin family member 5B)
- HNRNPU (heterogeneous nuclear ribonucleoprotein U)
- RPS8 (ribosomal protein S8)
- MPRIP (myosin phosphatase Rho interacting protein)
- WDPCP (WD repeat containing planar cell polarity effector)
- MYL12A (myosin light chain 12A)
- FBXL7 (F-box and leucine rich repeat protein 7)
- RPL38 (ribosomal protein L38)
- BICD1 (BICD cargo adaptor 1)
- DIAPH3 (diaphanous related formin 3)
- BPNT2 (3'(2'), 5'-bisphosphate nucleotidase 2)
- KCNQ5 (potassium voltage-gated channel subfamily Q member 5)
- SCLT1 (sodium channel and clathrin linker 1)
- IGF2 (insulin like growth factor 2)
- ERO1A (endoplasmic reticulum oxidoreductase 1 alpha)
- NAV1 (neuron navigator 1)
- KIF4A (kinesin family member 4A)
- PTP4A2 (protein tyrosine phosphatase 4A2)
- ANLN (anillin, actin binding protein)
- AP2B1 (adaptor related protein complex 2 subunit beta 1)
- COL1A1 (collagen type I alpha 1 chain)
- CAV1 (caveolin 1)
- HIF1A (hypoxia inducible factor 1 subunit alpha)
- GNAI2 (G protein subunit alpha i2)
- TRA2B (transformer 2 beta homolog)
- TUBB4B (tubulin beta 4B class IVb)
- VPS13B (vacuolar protein sorting 13 homolog B)
- MEF2A (myocyte enhancer factor 2A)
- CAPN2 (calpain 2)
- HMGB2 (high mobility group box 2)
- PDIA3 (protein disulfide isomerase family A member 3)
- ANTXR1 (ANTXR cell adhesion molecule 1)
- YBX3 (Y-box binding protein 3)
- RPL6 (ribosomal protein L6)
- NFKBIZ (NFKB inhibitor zeta)
- YBX1 (Y-box binding protein 1)
